Gene list: BA-95-YU85_10uM
Species: Homo sapiens
Database: Harmonizome dataset NIBR DRUG-seq U2OS MoA Box Gene Expression Profiles
Description: Dose=10uM, Bag-956, Phosphatidylinositol 3-Kinase (PI3K) Inhibitors;Phosphoinositide dependent Kinase (PDK) 1 Inhibitors targeting AKT1, PDPK1, PIK3CA, PIK3CD, ATR (Novartis, 24882589)
Link: https://pubchem.ncbi.nlm.nih.gov/compound/24882589
Set type: drug perturbation
Association: gene-drug perturbation associations by differential expression of gene following drug perturbation
Measurement: gene expression by RNA-seq

Increased expression (799):
MT2A, CTSB, NPC2, SQSTM1, ITM2C, NNMT, GRN, RACK1, ZNF581, ATF4, NOP53, TIMP1, UBALD2, CCN2, RPL3, IL18, VAT1, PMEPA1, MT1E, DDIT3, BEX2, EIF1, EEF1D, DMKN, GDF15,
SAT2, NUPR1, SMIM29, RPS9, RPL10A, GABARAPL1, CEBPB, LAMA1, CD63, SFTPA2, ABTB1, RPL19, HEXA, TOM1, RPS2, DCDC2C, PHC2, HDAC5, RFNG, IMPDH2, UBXN1, HTN1, PPP1R15A, GLRX, RPL13A,
CATSPER1, KIFC3, SLC25A6, YIPF3, ITGA3, VEGFB, CPNE1, IGFBP7, GRINA, BAG1, EGFL7, CCL3, CCNB1IP1, HLA-E, TXNRD2, CTSD, EMILIN2, CIRBP, DNMBP, LRP10, ABHD14A-ACY1, VIM, PRR9, AKR1A1, AVPI1,
SLC3A2, MAFF, EIF3K, HMGA1, RPL28, RNASEH2A, RBMS2, RPL37, ITGB5, RNASEK, HSD17B14, RPS4X, SPSB3, UBXN6, ETHE1, CTSA, RPL7A, ESM1, LTBR, LETMD1, PPP1R13L, NPDC1, SPNS1, TMEM101, CSAG3,
WDR45, SMAGP, WBP2, FTH1, POLR1D, AMDHD2, VGF, RGL2, RPL12, MYCT1, RPL32, POLD4, NOB1, RETREG2, KISS1, PLXNB2, TMBIM6, RPS27, NLE1, MAF1, PPP1R18, C8orf82, APEX1, COMTD1, EIF3D,
DPP7, ETV4, RPL15, RPL4, GPR108, PIM3, RPS11, TPT1, NT5C, COL4A2, RPL8, TBC1D10C, GNPDA1, ABHD14B, RPL14, GABARAP, YPEL3, UROD, LRRC75A, MFSD2B, RPS18, GOLT1A, WDR13, SLC2A3, ERGIC3,
ZFAND2A, KRT18, MCRIP1, FBXO32, C8orf33, SMOX, MT1H, PFDN5, BBC3, MICA, SH2D5, TMED3, HTN3, MRPL10, HS1BP3, SUMF2, GMFG, UBC, SURF1, NBEAL1, ZNF554, ASB1, EXOSC5, C11orf68, AHNAK2,
LRRC8A, MOSPD3, IRF2BP2, FTL, NDRG1, MXI1, AEBP1, CSNK2B, TXNL4B, MPG, VPS28, RPP25L, PPP3CA, GDAP1L1, EPHA2, CD44, HMOX1, MYO1E, SCG5, BCL2L1, HLA-B, HBP1, PARP6, ACTG1, RASGRF1,
AIG1, COQ8A, MRC2, GPX4, AGTRAP, WIPI2, ADGRE5, TRIML2, RAB24, IER2, ERCC1, KRT7, YPEL1, IFI30, YDJC, GIGYF1, ARHGEF18, PPOX, GPR137B, RPS5, AMIGO2, YIF1A, CASP4, VAC14, NAT9,
TRAPPC6A, CSTB, CITED2, AADAC, FAAP100, NSMF, GSTZ1, TRPT1, SNX8, TM4SF1, C1D, RPL5, PSMD4, RPL29, HRNR, GNPTG, INO80B, LSR, MDK, TRIB3, PQBP1, OPTN, LTAP1, DLGAP4, ATP5MC2,
SERPINE1, EIF3F, NEDD4L, CSKMT, UPP1, NEURL2, SLC27A1, ERP29, PPP1R35, DYSF, BAG6, MTMR14, IGBP1, RXRB, CLTB, TGFB1I1, PCID2, RPL11, TSPAN4, IMP4, DRC4, RASGEF1C, EFEMP2, TPPP3, RFTN1,
MFGE8, SLC35E2B, SLC38A1, NAGLU, PCED1A, GPAA1, EIF3L, SERINC3, SLC20A1, RSL24D1, ALG3, PLK3, AUP1, GAA, COL6A2, TINAGL1, PDLIM4, ZDHHC4, POLL, FBXW5, NANOS3, LEPROT, DUSP12, ALKBH7, SHARPIN,
FOSL1, RHBDD2, SPINK1, ITGA2, R3HCC1, TNFRSF14, ARHGEF28, IFNGR2, FAM86B2, MAGED2, YIPF2, NBR1, EEF1A1, PXDN, REPS2, GALE, WBP1, EPAS1, RPL18A, GADD45B, APH1A, ACD, ABL2, ETNK2, PIP4P1,
SLC39A13, SLC41A3, LGALS3, MMP3, AXIN1, BLOC1S1, SMDT1, MGAT4B, CLN6, LAMB1, FUOM, TXNIP, SLC75A1, HAPLN3, BLVRB, PLEK2, UCN, CMTM3, CREB3L4, ATP6V1F, CD59, DALRD3, CLCN7, SHC2, GPR176,
ZNF114, SOX8, GGA1, RELB, CTNNBIP1, FMNL1, TOLLIP, CST3, SP140, FLNA, ARHGEF1, PIK3IP1, TP53I3, HLA-A, EDN1, YBX3, CDIPT, SEZ6L2, MED15, CTDSP2, ACTR1B, POLR3D, PLCD3, BCAS3, CYB5R1,
HRK, DOK5, CTSF, RPL18, GSTO1, TADA3, SIRT6, P2RX4, PTTG1IP, CHPF, AXL, FCGRT, SLC6A8, MYC, WWP2, ARFGAP1, SLC43A1, STX1A, WDR6, UBE2Z, RPL31, CLDN15, EXOC3, HTRA2, RPS25,
PLEKHO1, HDAC11, NONO, ALDH1L1, MXD4, IFFO1, GPRC5C, MAFK, STARD3, TRIP6, TEX264, DDOST, PXDC1, RASSF1, NME1-NME2, FAM174C, GTF2IRD1, RHBDD3, CNPY3, MIF4GD, PEX16, INPP5K, IGF2R, SLC25A37, MPST,
RPS19, SYVN1, EMP1, GREB1, NOA1, DHPS, FAM234A, HLA-C, GNS, SNX9, BTBD19, CCL3L1, MCRIP2, PI4K2A, RPL7, RPL21, TMEM134, EEF1AKMT4, CERS1, CPSF1, MT1X, CERS4, MRNIP, HPS1, NT5C3B,
RHPN1, RHOF, TMEM256, IDH3B, CEBPD, PEA15, TAF1D, SPSB2, RBCK1, EGFR, RPS7, VPS13C, JPH3, NOTCH2NLC, EEF1B2, PLEC, METTL27, CD22, USP36, CCNDBP1, HNRNPA1, ZNF524, PIGT, RPS15, MAP2K5,
PMPCB, KCNH8, PLEKHM2, SLC29A1, NFKB2, NUCB1, MED10, SLC29A3, COL13A1, TNFRSF12A, DGKI, MARK4, ARRDC1, H6PD, SIRT2, DGAT1, DNASE2, LRRC37B, LBX2, OS9, RPS8, KHDRBS3, DUSP5, PLD3, FOXC1,
ABCD4, SACK1G, DNASE1L1, SPHK1, SARNP, C12orf57, HTR1D, TMEM45A, MCL1, PHF24, RPL23, BIRC7, EXD3, KANK3, WASHC2A, KLF13, EIF3C, M6PR, MYL6B, UPK3BL1, TBC1D2B, PHLDA3, CTDNEP1, AAMDC, VSTM1,
NUMA1, STAT6, LTBP3, CDK16, SYF2, WDR74, ASGR1, ZNF219, TIMP2, CRTC1, DVL1, MRPL13, MLST8, FAM43A, ANKRD1, FNTA, HMGCL, SHFL, ZKSCAN1, EIF3H, LEMD2, ZNF875, UBA52, KCNN4, COPRS,
GM2A, CYTH2, TMBIM1, CLEC11A, ZFPL1, C19orf33, FLOT1, NOXA1, AP5Z1, TMEM120A, ANTXR1, RETREG3, RAB32, SLC30A3, FOXO1, SGF29, NISCH, RNPEPL1, TPGS1, NFKBIL1, ATP1A4, AURKAIP1, LONP1, WASHC1, GATAD1,
POLM, NSA2, MIMS2, PSMB8, WDR81, CUEDC2, GIT1, C1orf50, MROH1, IGF1R, ALOXE3, IL24, UAP1L1, GHDC, BEX4, SLC38A10, TMEM185B, SPOCD1, MAD1L1, HSF1, ARMC10, TRIB1, JMJD4, RNF5, SAA2,
RAC2, EIF3M, ABHD4, OSCAR, ING4, DTNBP1, ZNF853, CYS1, PIGQ, ACVR1B, NPC1, TP53I13, THNSL2, HEBP1, HAGH, TMEM147, TOMM20, CALCOCO1, CDK5RAP3, EMD, EIF4B, TMUB1, ARHGAP27, P4HB, GLMP,
POLR3C, IP6K2, ZDHHC1, PLEKHM1, HTRA1, MYADM, MICU1, ZSWIM8, CUL7, NDUFAF3, TUBA3D, CLIP3, LAMTOR1, HAGHL, SREBF2, NKX3-2, PEX10, PGLS, DCAF11, LMF2, PRICKLE1, ATP6AP1, TUBA3E, RPL34, GPR153,
NMRK1, SPATA20, KAT5, HSCB, NXNL2, TPRG1L, CDT1, MSH5, EML3, CLSTN1, TGM2, LHX5, ATG2A, ORAI3, SLC35D2, LYPLA2, VPS11, FAM3A, PLBD2, ANKRD10, BFAR, CDK7, AP1G2, HPCAL1, METRNL,
PLOD3, SLU7, BET1L, SSR3, OSER1, KANSL1, NR1H3, TBX3, TCN2, SFSWAP, TINCR, TMUB2, RPSA, LACC1, CUTA, EEF2, KXD1, AIMP2, ICA1, DRC10, PPP1R11, WASF2, LIN37, MEGF6, HDAC4,
TXNL1, CTDSP1, PNKP, KLHL21, COX7A2L, ZNF358, CHMP4C, SDR39U1, EIF3G, RNF181, MEF2D, HHIP, OPLAH, MCTP1, PABPC1, COPA, SBNO2, BRD2, ATP9A, KIRREL1, QSOX1, WHR1, TGIF1, NFKBIE, KDSR,
BCKDHA, PLPP5, HDDC3, SELENOH, PHB2, LRRC41, TTYH2, SERPINB1, KLF2, MEGF8, DDX43, FOS, PLIN2, ARHGAP25, GALNS, ZNF446, BTG1, SPACA9, TMEM54, SGK1, RPL36, RPL41, PES1, TEAD4, UBE2B,
WASHC2C, RNF149, NUP210, NR4A1, KLHL24, PPP1R16A, HGS, GPNMB, TMEM59, ZNF841, PABPC4, MAPK3, RPS6, UNC93B1, CLEC1B, TNFSF13, MMP2, LETM2, C11orf91, SPATA2L, MOB2, FBXL13, PPP1R9A, GTPBP6, ENKD1,
TBC1D2, CSAG2, TTLL3, DHRS3, UNC13D, VGLL3, FN1, PDCD11, NFKBIB, FOXO3B, RPS28, DNAJB2, CES2, TMEM86A, MDP1, PPFIBP1, RNMT, MTMR11, TSLIG3C, KCNK6, FURIN, LY6E, ACTN2, P3H1

Decreased expression (772):
DHRS2 PRDX1 PDLIM1 JPT1 RRM2 ATP5MC1 COTL1 TUBA1B TPI1 EDN2 TUBB4B MAGED1 SDF2L1 S100A10 DNAJA1 UQCR10 GLS2 DDIT4 DEF8 CRYAB NDUFAF8 DTYMK TMSB4X ATOX1 TFDP1
SIVA1 TUBA3C TUBG1 CDC6 THY1 RANBP1 DYNLL1 HSPB1 UQCRQ MCM3 ANXA2 CALM1 POLR3K HNRNPAB GINS2 SUMO2 NME1 MYBL2 CCNE1 NAA38 MRPL14 CENPM WFS1 FEN1 KRT75
VPS72 CNN1 CPA4 MELK NDUFS6 CSE1L YWHAQ PSMB5 PGK1 KRT10 PGP REXO2 LRR1 HSPA1A CRABP2 CYCS RRP36 TK1 CNN3 SNRPG STMN1 HNRNPD CYB5A BIRC5 PFDN1
HAPLN1 POP7 CXCL14 DNAJC9 CRELD2 LDHA CCT7 NOP56 MICOS10 ACOT7 TOMM5 MYL6 XRCC6 PLCXD1 TIMM8B POLA2 SPARC PSMG3 GPATCH4 DNMT1 SF3B5 CENPX E2F1 ZWINT CCDC167
ITGAE SRSF7 TUBB NDUFA9 DENR ANAPC15 NDUFB2 MRPL57 C1QTNF2 MTHFD2 MCM6 PARP2 TIMP3 CDC45 ATP5MF GSTM4 UQCC2 C11orf24 DPH3 KRTAP2-3 COX7A2 COPS9 LSM10 SRSF2 RBM14-RBM4
ROMO1 LARP6 TSEN15 PSMC3 COPS6 UBL5 NES GPT2 SRSF9 NDUFS5 TACC3 DCTPP1 NUP62 LMNA SEC61B ELOB TEDC2 KCNJ3 ORC6 NPPB FHOD1 PLK2 ENO1 DYNLT1 POLR2F
GPC1 AK1 ATP5PF TMEM37 MICALL2 YWHAH COX8A CLDN4 MAP7D1 SNRNP25 BOLA2B HSP90AA1 MRM2 BOLA3 GPX8 FSCN1 TIMM23 TPM1 AP1M2 ECHS1 TCF19 DSN1 TBCD FTSJ3 PSME3
PHGDH CALM2 CNOT9 MCM7 PSMA4 MRPL41 TYMS PSMB6 MAPK1IP1L BMP4 NUDC SDC1 LSM7 ARF3 EIF4A3 SDC2 RBM8A POP5 S100A11 NUDT15 AKIRIN1 CDKN3 RAB7B RBX1 RAP2B
CENPW PLEKHG3 LOC112694756 ELAVL1 MCM10 PPIL1 SKA2 EBNA1BP2 USP39 FOXS1 MAP1B RAN UQCR11 AKR1B1 CCL26 EFHD2 NTHL1 MRPL33 CDC42 PSMD1 TMEM106C PCNA FKBP3 CA12 MTHFD2L
RAD51C NXT1 DYNLL2 TXNL4A MRPL20 SNRPA1 MPRIP CHAC1 SNRPC APLP1 PDZD2 MEA1 FANCA IER3IP1 PCMT1 DNAJC5 LRRC59 ADRM1 CHCHD2 LOXL1 S100A4 PSMC5 LINC02762 SERPINH1 YWHAB
DTL TMA7 PTGES3 SH3D19 HRCT1 GTF2A2 ILF2 MRPS11 GLIPR2 CBX2 PTRHD1 TMSB15B PSMC4 KPNB1 DNAJC8 NEFL UGP2 POLR2L TRIP13 SUV39H1 NREP SRFBP1 UBE2K TGFB2 PFN2
CKAP4 CHAF1A PCLAF HMGB2 P4HA2 SLC25A21 STRA6 SVIP SNF8 HNRNPA2B1 MYCBP NDUFA3 XRCC5 GINS4 NEDD8 ATP1B1 TRA2B ANAPC11 ATP5MG HIGD1A S1PR3 ESCO2 ICMT RTCB FSTL1
PPIF SOD1 SLBP MOB1A SMARCA4 CDC123 CMSS1 DBI SKP1 MIS18A SFXN1 ATP5F1E ERH OAZ1 MRPS34 DDIAS CKS1B ACKR3 STARD7 ANAPC5 HSPE1 PSMA7 PFN1 COL1A1 PSMD14
CYB5B EMC8 RABIF CLPB AP2M1 MCM5 CSRP2 MRPS14 FADD BEX3 GINS1 ZNHIT1 CEBPG PDLIM3 ATPAF2 EDARADD CDK2AP1 ABCD3 EIF2B3 KRT80 UBE2L3 MAGEA3 MYL2 EXOSC2 MYEOV
MMACHC TMPO HACD3 CDCA3 TXN2 CCT5 HMGB1 PXMP2 SELENOK CHCHD1 MANF S100A2 PGAM4 APOBEC3B HNRNPA3 ZCCHC24 MED27 C12orf75 DNAJB1 DEPP1 KANK2 NUDT5 SNRPB UBE2T CENPV
CCT2 CENPO CENPN EIF4G2 GNAI1 TXNDC5 PGRMC1 PRPF19 ROGDI WDR62 RFK SLC25A10 ZBED11 MRPS7 MPP2 DCUN1D5 VCP SRSF10 POTEF PARK7 PRDX3 TMX1 HSD17B10 DCBLD2 CCT6A
TMEM158 SRMS DGCR8 EIF4EBP1 PSMD2 MCM4 HAUS8 NDUFB6 GLO1 TUBA4A TPST2 FKBP1A ATP5MC3 BRK1 DUT MINDY4 PTMA RBP1 INPP5J SRP19 EIF2S1 CDKN2D PNKD EPHB3 MTCH1
BAG2 MARCKSL1 PPP2R2A ADI1 SRSF3 NQO1 MOB3B SS18L2 NDUFA13 TIMM17A COX17 KIF5B NOLC1 SAE1 OIP5 SFXN5 HSPA5 ANAPC7 SHCBP1 TMEM109 USP1 ANP32A GGT1 CBX4 CAPZA1
SNRNP70 MLLT11 DYNC1LI1 UBE2N CDK1 ARPC2 LTV1 PBK IGFBP6 TNNT2 ERVK3-1 RNASE3 WDR76 C5orf24 SAC3D1 UBAC1 SUPT16H AKIP1 CDC25A YWHAG PRDX2 MAGEA6 NDUFS8 PPIA ANXA10
POLE4 RFC5 EIF5AL1 SOX18 HMGN3 SREBF1 CACYBP PSMD3 VDAC1 YBX1 CCNB1 POMP CAVIN1 CDCA2 DPYSL3 PCBP4 EIF4E2 APOLD1 ISG15 QDPR CLSPN MBD5 PKIB MRPL17 CEP76
CHURC1-FNTB LAPTM4B ANKRD2 LSM4 DDX3X CSTF3 COA3 UQCC3 KPNA2 DUSP8 SPC25 B4GALT1 DCTN2 GNB1 PACSIN3 MRPL52 TMED9 PKMYT1 CHCHD6 TCEAL2 SPTAN1 LETM1 LCTL PSMB2 RAD23B
FANCD2 PDLIM2 AMPH CALB2 MAB21L4 PLCE1 TFRC TMEM138 HSBP1 PTTG1 PITX2 ATP5F1B ADGRG1 KATNAL1 LAMA5 MRFAP1 NFIB TUBB2A SCD GLRX5 NUP155 DHX30 C1orf198 GRB2 CSNK2A2
DEK HYAL2 VDAC3 POLR2J DPP3 SPCS3 MTHFD1 BABAM2 TMEM14A CLMB SLIRP DCBLD1 ARL3 SUB1 SMARCB1 DAG1 CAPN2 USB1 TICRR PSPH SNX5 NDUFA8 OST4 KCNMA1 CYREN
GTF2E2 ALPL MCRS1 GMNN JUN MED6 PSMA3 CRIP2 NDUFB9 RIPOR2 EI24 BIK NDUFA1 RPS27L POMT1 L1CAM SEPHS1 YWHAZ WNT5A LYRM7 MPHOSPH6 FAM81A RASSF4 CTPS1 TRIM16
LMNB1 MRPS10 ATP5IF1 SNU13 VAMP1 MAGOHB CNOT11 ASF1B NUBP2 MORF4L1 BUB1B ERG28 CKS2 WNT11 RAB15 SNRPD3 TUBA1C ANP32E UBE2C MAPRE2 NUSAP1 NCAPD3 BOP1 COASY RPE
PAFAH1B1 MROH6 HNRNPU CBX1 IMMP1L TOR3A C1orf53 RBM3 HMX2 YWHAE SCHIP1 USP5 LRIG1 TBCB LBHD1 GTF3C4 TBC1D31 UHRF1 NDUFA2 CAP1 GMPPB THAP12 CHD1L GEMIN4 ANXA6
CHST6 PKM ADNP SZRD1 KRT15 TOMM22 UBE2A PSMC3IP WDR77 KIF4A ARPC1A IDH1 EIF2S2 C1orf122 SNRPF MRPL58 CENPU KIF11 DHX15 SEC13 NDUFA11 CLU LBR PDXK BCCIP
RFC4 S100A3 PACSIN2 SAR1A SND1 DNM1L PSMA1 ANKRD52 XRCC3 GTF3C6 UBE2V2 UBE2J2 DLGAP5 ALDH3A2 PRPF8 PRELID1 KRT14 ZNF207 RAB8A BMS1 TCF7L1 MFSD2A ANKRD40 EZHIP PSMD11
TIMM10 FKBP4 ACTR2 TOPBP1 PSMB1 CD2AP EXO5 CDC42EP3 USP14 IGFBP5 PPID SRP9 VLDLR RHOU ARG2 MAGEA1 ZFP36L2 KANK1 TUB MRPL40 SPATA33 MN1 SDHB COXFA4 KREMEN2
NDUFB8 AUNIP TIMCC PALM3 LUC7L3 AP2S1 ITPKA CYB561 CDC42SE2 SERBP1 NXPE3 PIAS1 EIF6 HNRNPC EID1 AXIN2 PTS ACTR3 HMOX2 SRSF1 DONSON MTLN LMCD1 CCND1 SRRT
CHI3L2 RAD54L NDN COA1 MCUB STIMATE PIKFYVE VHL CKB NDUFB7 ATAD5 NDUFB1 GDF11 C22orf39 PFDN2 HDGFL2 EMC6 XPO6 MUC3B TMEM14B MRPS16 POLD2
